# SMARCA4 (DataSet_03_235)

Organism: Homo sapiens
Source: KnockTF
Method: differential expression after knockdown or knockout of a transcription factor or cofactor; direction is not given

Most changed genes, in the source's order (500):
DTL, EXO1, CCNA2, CDC25C, CDKN1A, KIF20A, SMARCA4, ARHGAP11A, BRCA1, KRT6C, CDC6, CENPE, BCHE, LRRC31, INPP5D, LMO2, RNASEL, APOBEC3B, VAV3, MID1, MMP13, TRPC1, DSCC1, PEG3, ACTG2,
GCG, SLC15A2, MYCN, UGT2B15, SIX1, AMIGO2, MUC20, ID1, WDHD1, AKAP12, MAF, RARA, MATN2, DHRS2, EPS8, CYP3A4, TARP, AZGP1, MYC, ACP3, FGL2, GADD45G, MGAT2, UGT2B17, IGFBP3,
PSMC3IP, RELN, SOCS2, GLIPR1, HEY1, LIG1, RNF182, HSD17B6, PPIC, ITGB5, ADCYAP1, CHAF1B, TGIF1, LAMC1, PRIM1, PPM1D, PAQR9, TEAD4, TCF4, OXTR, OSR2, MERTK, EFNA5, ST6GALNAC1, CCL5,
PHLDA2, MDM2, AKR1C1, CDC25B, NAIP, ANXA2, DDC, TNFAIP3, PIK3R1, COL16A1, ANTXR1, HNRNPA1, SOD3, LRBA, DDB2, SMARCA2, STXBP1, QSOX1, HES6, PTPN9, WWP1, HOXC13, PMAIP1, NELFCD, NFIX,
PTPRR, INHBB, RUNX2, PA2G4, CYP3A7, SYNJ1, HSD17B4, PIK3CB, SNTA1, SYT1, CLK1, KAT2B, SPDEF, AGR2, SMAD6, ANXA4, ARG2, F2RL1, HIP1, TSHB, ADAMTS1, RAB27A, SYTL2, MOCOS, IL1RN,
RAD54B, GAPDH, VEGFB, PGF, FKBPL, GOLIM4, SCAP, ZNF267, MEIS1, CENPQ, PAQR6, CYP27B1, MTMR9, CCNF, RB1, HSD17B3, TPD52, KRT8, SPDL1, CBX1, ALCAM, CXCL8, ZAP70, RANBP9, ASRGL1,
MYLK, FBXW2, ERO1A, ACHE, KIF5B, PDGFRA, INPP5A, FN1, MKLN1, RBX1, CA12, CXADR, HPRT1, WWTR1, PGC, EFNB1, UCHL5, OPRK1, RNF14, RNASE4, KCNA3, PAEP, FYRD1, ABHD2, HADHB,
TRPM8, TBC1D1, NEFL, STK17B, LOX, RHOH, TMEM39A, MYOZ1, GEM, CDK6, MICAL1, ABCG1, GHR, HSPD1, ANKH, ADARB1, ARID5A, RRP7A, LAMA4, ECM1, GPI, ITGA3, RHOU, SOX4, NSD2,
EAF2, FOS, HYAL3, CYP7A1, HES1, GZMA, CYP19A1, RECQL, TRAM2, ATF3, TLE1, ELL2, H2AC6, SFPQ, PRKAR1A, UBE2E2, VPS41, RAN, ATP7A, SIRT1, PRKAA1, ZNF177, SHMT2, PAQR5, RPS6KA3,
NMB, ALDH2, APPBP2, CIRBP, PCTP, UGDH, HK1, XPA, ARL4D, APOD, PTPN11, ADAM9, SNX1, ST3GAL1, NEDD4L, CCNG2, RBBP6, GRB14, ZIC2, EXT1, CBX3, NUCB2, NAE1, MAZ, NDRG1,
SRCAP, ATP2A1, HSD17B1, RPL13A, ACAD8, CPD, TRIM11, EPS15, NSF, MACROD1, DYNLT1, JUN, MXI1, MLLT3, TRIM36, SMAD7, ADSS2, AIF1, TFRC, SPATC1L, GSTA2, PTCH2, HSD3B1, RBMX, RASA1,
KDM5D, NCOA4, PHLDB2, KMT2A, ARCN1, ST7, XPC, DNM1L, GALNT3, SLC22A3, PGM2, NMI, ABR, TRPV6, SNX25, FLOT2, SLC12A1, ACTN1, TARBP1, GOLPH3, HOMER2, DPYSL2, MT1B, PDE7A, RACK1,
MED1, KLF4, NUDT5, MPHOSPH9, POLR2A, IL13RA1, PDIA5, HMGN3, COL5A2, GCHFR, THBS1, IGF1, ENPP5, FKBP4, ALDH4A1, CROT, FADS1, FMO5, HIPK3, KLF10, PKIB, TMC6, H1-0, WAS, BARD1,
HTATIP2, POMC, SORBS3, C4B, PLPP1, ACSL3, NCOA2, AFF3, NPAT, TCL1A, ZNF148, ZNF195, DYNLT3, CDC27, COPS2, CCNG1, AFF1, GET1, PPP2CB, SLC31A2, SLC16A6, IDI1, PDE4A, CYP24A1, KLK4,
PPIP5K2, KLF5, ERBB2, CALD1, TRPV5, OTUD4, IGF2, ADORA2B, MRPL33, HERC3, FMOD, PGK1, GNAQ, PURA, AKAP13, PIAS2, MAP3K10, TAGLN, MRPS27, SPHAR, LOXL2, CREB3, SNAP25, MEF2A, PTEN,
GALNT1, DHPS, HOXC9, PAM, GLUD1, MAK, PSMA6, RBM10, PPP2R2A, CDK4, ID2, SI, H4C14, ATP2B1, PRDX1, ACVR1, ANP32A, MAGEA11, SS18, PAQR7, NCOA1, H2AZ1, BTG3, TRIP4, TRIM24,
SERP1, GNB4, HIBADH, STS, COMT, FUCA1, RIPK1, TFF2, TNRC6B, NIPSNAP3A, PRKD1, RAD50, TRIM45, CREBBP, ATF6, PTCH1, HNRNPF, NRF1, YWHAH, KDM1A, LCP1, DDO, RCN1, SORT1, IFNA21,
CAV1, EMP2, DDX5, RNF6, KLK2, ENO2, SMPD1, KDELR3, CTDSP2, MMD, MARS1, SEC61B, P4HA1, SNRK, CFTR, ZMIZ2, EEF1E1, CTNNB1, AP1B1, ITGAV, CYP17A1, IL6, TOB1, PELP1, SLBP,
NAPG, PIAS1, HMBS, KHDRBS1, NCOA7, CREB3L2, RBAK, SCNN1A, CLGN, ZMIZ1, SLC12A2, CTNND1, EGFR, RAD9A, CEBPD, CRAT, PALM2AKAP2, TWIST1, HSPA8, C1orf21, BMPR1B, RCHY1, ERCC1, NF2, NFIL3,
NUP58, IFIT5, BLVRA, MSR1, ASAH1, ETFA, RPLP0, EXTL2, ADK, MAP4K5, TUSC3, CAPRIN1, CLU, DNAJC3, GNL1, KDM3A, AKR1C3, CTBP1, CYP1A2, MXD1, RBM6, NR2C1, PPARGC1A, PXN, PFDN5
